# GSE207122 1 V 0 METFORMIN HUMAN (part 2 of 2)

Organism: Homo sapiens
Source: Enrichr library RummaGEO DrugPerturbations 2025
Set type: genes differentially expressed after treatment with a drug or compound
Resource: https://rummageo.com/

Down-regulated or lower, continued:
BCL11B, BCL2A1, BCL2L12, BCLAF1, BCR, BDH1, BID, BIRC3, BIRC5, BLVRA, BMS1, BNIP3, BNIP3L, BORA, BORCS8, BPNT1, BPNT2, BRAT1, BRD9, BRIP1, BRMS1L, BUB1, BUB1B, BUB3, BUD23,
BZW2, C12orf75, C19orf53, C1D, C1GALT1C1, C1orf115, C1QBP, C1QTNF1, C1R, C1S, C2CD5, C3, C5orf15, CA2, CACYBP, CALB1, CALM1, CALM3, CALR, CAMKK1, CAND1, CANX, CAPN1, CAPNS1, CAPZA1,
CARD14, CARHSP1, CARMIL1, CASP2, CASP6, CASP8AP2, CAV1, CAV2, CAVIN2, CBR1, CBR3, CBX3, CBX5, CCDC18, CCDC180, CCDC34, CCDC8, CCHCR1, CCL2, CCL20, CCNA2, CCNB1, CCNB2, CCND3, CCNF,
CCNG1, CCT2, CCT3, CCT5, CCT6A, CCT8, CCZ1B, CD151, CD276, CD320, CD47, CDC20, CDC25C, CDC27, CDC40, CDC42BPG, CDC45, CDC50A, CDC6, CDC7, CDCA2, CDCA3, CDCA4, CDCA5, CDCA7,
CDCA7L, CDCA8, CDH15, CDH5, CDK1, CDK5, CDK9, CDKN2C, CDKN3, CDT1, CENPA, CENPB, CENPE, CENPF, CENPI, CENPM, CENPO, CENPP, CENPU, CENPW, CEP128, CEP131, CEP55, CEP72, CEP76,
CEP78, CFB, CFH, CGN, CHAF1A, CHAF1B, CHD1L, CHD3, CHEK1, CHID1, CHLSN, CHORDC1, CHTF18, CHTF8, CIB1, CIP2A, CIRBP, CKAP2, CKAP2L, CKAP4, CKAP5, CLN6, CLPB, CLSPN, CLSTN1,
CLTC, CLUH, CNDP2, CNN2, CNNM4, CNOT2, CNPY3, CNPY4, CNTLN, CNTNAP1, CNTNAP3, CNTRL, CNTROB, COA1, COG2, COL18A1, COL4A1, COL4A2, COL4A5, COL4A6, COMMD4, COMMD9, COMTD1, COPB2, COPG1,
COPG2, COPS3, COPS6, COQ2, COQ3, COQ7, CORIN, CORO1A, CORO1B, CORO1C, COTL1, COX8A, COXFA4L3, CPNE1, CPNE3, CPOX, CPSF1, CPT2, CRELD2, CRIP2, CROCC, CROT, CRYZ, CS, CSDE1,
CSE1L, CSF3, CSTB, CTCF, CTDSP1, CTNND1, CTPS1, CTR9, CTSB, CTSC, CTSH, CTSV, CUL4A, CXCL1, CXCL10, CXCL11, CXCL8, CYB5B, CYB5R3, CYFIP1, CYP51A1, CYRIB, DAB2IP, DAG1, DARS1,
DARS2, DAZAP2, DBF4, DBNDD1, DBNL, DCAF15, DCAF7, DCTN1, DCXR, DDB1, DDOST, DDX1, DDX24, DDX39A, DDX39B, DDX46, DDX47, DDX5, DDX54, DEK, DENND2B, DENND5A, DEPDC1, DEPDC1B, DEPDC7,
DGAT1, DGCR6L, DHCR24, DHCR7, DHDDS, DHFR, DHODH, DHRS13, DHTKD1, DHX15, DHX8, DHX9, DIAPH1, DIAPH3, DIP2C, DLAT, DLGAP5, DLL1, DMAC2L, DMRT2, DNA2, DNAAF5, DNAJA1, DNAJC10, DNAJC14,
DNAJC30, DNAJC5, DNAJC7, DNAJC8, DNM1L, DNM2, DNMT1, DNPH1, DOC2B, DOCK1, DONSON, DPM1, DPP3, DPYD, DSC3, DSPP, DTYMK, DUS3L, DUSP19, DUSP6, DUSP9, DUT, DYNC1I2, DYNC2I2, DZIP3,
E2F1, E2F2, EARS2, EBNA1BP2, ECE1, ECT2, EDARADD, EDF1, EDIL3, EDN1, EEF1AKMT1, EEF2, EEF2K, EEIG2, EFEMP1, EFHD2, EFNA1, EFNB1, EFTUD2, EHBP1L1, EHD1, EHMT2, EIF2S3, EIF3A, EIF3B,
EIF3C, EIF3K, EIF4A1, EIF4A3, EIF4E, EIF4E3, EIF4G1, EIF4G2, EIF5, EIF5AL1, EIF5B, EIPR1, ELAC2, ELAVL1, ELAVL2, ELMO3, ELOVL5, ELP6, EMB, EML4, EMP2, ENO1, ENOSF1, ENSA, EPB41L1,
EPB41L2, EPHX2, EPN3, EPPK1, EPS15L1, ERAP2, ERCC2, ERCC6L, ERG, ERGIC1, ERH, ERLIN1, ERMP1, ERO1A, ERP27, ESCO2, ESPL1, ETF1, EWSR1, EXO1, EXOC3L4, EXOC4, EXOC5, EXOSC10, EZH2,
F11R, F3, FAF1, FAF2, FAH, FAM111B, FAM114A1, FAM162A, FAM20C, FAM222A, FAM234B, FANCE, FANCG, FANCI, FANCL, FANCM, FARSA, FARSB, FASN, FAT2, FBL, FBXO5, FDFT1, FDPS, FDXR,
FECH, FEN1, FERMT1, FGFBP1, FGFR3, FGFR4, FHIP2B, FIBP, FKBP3, FKBP5, FKBP8, FLOT2, FN3KRP, FNDC3B, FOXM1, FOXO6, FOXRED2, FPGS, FSCN1, FSTL1, FUOM, FUS, FUT2, FZD1, FZR1,
G3BP1, GABRE, GALNT11, GALNT15, GALNT2, GALNT5, GALT, GANAB, GAPDH, GBP2, GBP4, GBP6, GCAT, GCDH, GCNT1, GDF11, GDI2, GEMIN4, GFM1, GFPT2, GFUS, GGCT, GGH, GINS1, GINS2,
GINS3, GIPR, GJB2, GLCE, GLO1, GLUL, GLYAT, GLYR1, GM2A, GMFB, GMNN, GMPS, GNA15, GNAI1, GNAI2, GNAI3, GNB4, GNPDA1, GNPTAB, GOLIM4, GOT2, GPAA1, GPC1, GPD2, GPN3,
GPR153, GPR160, GPS2, GPSM2, GPX2, GPX4, GRAMD1A, GRWD1, GSDMD, GSR, GSTM1, GSTO1, GTF2H3, GTF2I, GTF3C1, GTSE1, GYS1, H2AX, H2AZ2, H3-3B, HACD3, HACD4, HACL2, HADH, HADHA,
HARS1, HAS3, HAT1, HAUS5, HAUS8, HBS1L, HCAR2, HDAC1, HDAC3, HDGF, HDGFL2, HDHD5, HDLBP, HEATR3, HELLS, HFE, HIBADH, HIBCH, HIF1A, HIVEP3, HJURP, HLA-DMA, HLTF, HMCES, HMGB1,
HMGB2, HMGCS1, HMGN1, HMGN2, HMMR, HNRNPA1, HNRNPA2B1, HNRNPA3, HNRNPAB, HNRNPC, HNRNPD, HNRNPDL, HNRNPH1, HNRNPH2, HNRNPK, HNRNPL, HNRNPM, HNRNPR, HNRNPU, HNRNPUL1, HP1BP3, HPGD, HPRT1, HPS3, HRNR,
HS3ST1, HS6ST1, HSD17B4, HSDL2, HSP90AA1, HSP90AB1, HSP90B1, HSPA1A, HSPA1B, HSPA2, HSPA4, HSPA4L, HSPA8, HTATSF1, HYAL2, IARS2, ICMT, ICOSLG, ID1, IDH2, IDH3A, IDH3B, IDH3G, IDI1, IDO1,
IER5L, IFNGR1, IFNGR2, IFT172, IFT25, IFT38, IGFBP7, IGFLR1, IGSF3, IKBIP, IKBKE, IKZF2, IL1B, IL1R1, IL20RA, IL32, IL4R, ILF2, ILF3, IMMT, IMPDH2, INCENP, INSIG1, INTS1, INTS4,
IPO4, IPO5, IPO9, IREB2, ISOC2, ITGA4, ITGA5, ITGB4, ITGB8, ITM2B, IVNS1ABP, JAG2, JAZF1, JKAMP, JMJD4, JMJD8, JPT1, JUP, KAT5, KAT6B, KATNAL1, KATNB1, KCNH8, KCNJ2, KCNK2,
KCNN4, KCTD14, KCTD3, KCTD9, KDELR2, KDM1A, KHDRBS1, KHSRP, KIAA0513, KIAA1143, KIAA1191, KIAA1217, KIF11, KIF14, KIF15, KIF18A, KIF18B, KIF20A, KIF20B, KIF22, KIF23, KIF24, KIF2A, KIF2C, KIF4A,
KIFC1, KLHL9, KNL1, KNSTRN, KNTC1, KPNA2, KPNB1, KREMEN1, KREMEN2, KRT14, KRT15, KRT5, KRT6A, KYAT3, L3MBTL2, LAD1, LANCL1, LANCL2, LAP3, LAPTM4B, LAPTM5, LAS1L, LBR, LDHA, LDHB,
LDHD, LDLR, LFNG, LGALS1, LGALS3BP, LGALS8, LGALS9, LGMN, LGR4, LLGL1, LMBR1, LMBRD2, LMNA, LMNB1, LMNB2, LNPK, LOC112694756, LOXL2, LPAR1, LPCAT1, LPCAT3, LPCAT4, LRG1, LRIG1, LRIG3,
LRP5, LRRC1, LRRC20, LRRC40, LRRC45, LRRC61, LRRCC1, LTA4H, LTBP3, LUC7L2, LY6D, LY6E, LYPD3, LYPLA1, MAD2L1, MAEA, MAGOHB, MAGT1, MALL, MAML2, MANEAL, MANF, MAP3K8, MAP4K2, MAPK11,
MAPK3, MAPK9, MAPRE1, MARCKSL1, MASTL, MAT2A, MATCAP1, MBNL1, MBOAT2, MCCC2, MCIDAS, MCM10, MCM3, MCM4, MCM5, MCM6, MCM7, MCMBP, MCRS1, MCTP2, MDH1, MED12, MED15, MED16, MELK,
MEN1, MESD, MEST, METAP1, MFN2, MFSD11, MICU2, MIS18BP1, MKI67, MLH1, MLST8, MLXIPL, MMAB, MMACHC, MMS19, MMS22L, MNAT1, MOB1A, MOB3A, MPG, MPHOSPH10, MPHOSPH9, MPND, MPP2, MRI1,
MRPL12, MRPL16, MRPL19, MRPL20, MRPL3, MRPL35, MRPL37, MRPL39, MRPL41, MRPS27, MRPS34, MRPS35, MRPS7, MRPS9, MRS2, MRTO4, MSH2, MSH6, MSN, MSRB1, MSTO1, MTARC1, MTBP, MTHFD1, MTMR1,
MTMR4, MTREX, MUC1, MUC2, MUSK, MVB12A, MVD, MVK, MXD3, MYBBP1A, MYBL2, MYDGF, MYH10, MYL12A, MYL12B, MYL9, MYORG, NAA40, NAB1, NAGA, NAPRT, NAPSA, NASP, NAT10, NBEAL2,
NBPF19, NCAPD2, NCAPD3, NCAPG, NCAPG2, NCAPH, NCAPH2, NCBP1, NCEH1, NCLN, NCOA4, NCOA7, NDC1, NDC80, NDRG3, NDUFA11, NDUFA8, NDUFAB1, NDUFAF3, NDUFV1, NECTIN1, NEIL3, NEK2, NELFB, NELFCD,
NELFE, NEMP2, NES, NETO2, NFKB1, NFKBIA, NGEF, NHERF1, NIBAN2, NIPSNAP2, NLE1, NLRP2, NME1, NMRAL1, NMT1, NNT, NOC2L, NOLC1, NOMO1, NONO, NOP56, NOP58, NOP9, NOTCH3, NPLOC4,
NPM1, NRARP, NRM, NSDHL, NSF, NSFL1C, NSMCE1, NT5DC1, NUBP2, NUCB1, NUCKS1, NUDC, NUDCD3, NUDT1, NUDT15, NUDT21, NUDT3, NUF2, NUP107, NUP155, NUP210, NUP54, NUP62, NUP93, NUSAP1,
OAT, OGDH, OGFOD3, OIP5, OLFM4, OLFML2A, ORC3, OSBPL9, OSMR, OTUB1, OXCT1, P2RX5, P2RY2, P4HA1, P4HB, PA2G4, PABIR2, PACSIN2, PACSIN3, PADI2, PADI3, PAFAH1B3, PAGR1, PAICS, PALMD,
PAPLN, PAPSS1, PAQR4, PARP1, PARP4, PARPBP, PARVB, PAXX, PBK, PCBP1, PCBP2, PCCB, PCDH7, PCLAF, PCNA, PCNX3, PCSK5, PCSK9, PCYOX1L, PDAP1, PDE8A, PDHA1, PDIA3, PDIA4, PDIA6,
PDLIM1, PDPK1, PDPN, PDS5B, PDZK1IP1, PEBP1, PEF1, PELP1, PEMT, PERP, PES1, PEX14, PEX26, PEX3, PFKFB3, PFKL, PFKP, PFN1, PGAM4, PGK1, PGLYRP4, PGM1, PGM2, PGRMC1, PHB1,
PHB2, PHF14, PHF19, PHGDH, PHKB, PHPT1, PHTF2, PI4K2B, PI4KA, PIAS3, PIF1, PIGR, PIGS, PIMREG, PITPNM1, PKM, PKMYT1, PKN3, PKP1, PKP3, PLAA, PLAAT4, PLAT, PLBD1, PLCB3,
PLEK2, PLEKHA7, PLEKHG2, PLEKHG4B, PLIN3, PLK1, PLK2, PLK4, PLOD1, PLOD2, PLP2, PLPP2, PLS3, PLTP, PLXNB2, PLXNB3, PMF1-BGLAP, PML, PMPCA, PNKD, PNKP, PNPO, PODXL, PODXL2, POFUT1,
POGLUT1, POGLUT3, POLA1, POLA2, POLD1, POLD2, POLE2, POLK, POLR1A, POLR1G, POLR2B, POLR2C, POLR2E, POLR2H, POLR3B, POLR3H, POMGNT1, POP5, POTEF, PPA2, PPIA, PPIB, PPIL2, PPIP5K1, PPM1G,
PPME1, PPP1CA, PPP1CB, PPP1CC, PPP1R14B, PPP2R1A, PPP2R5D, PPP3CB, PPP4R1, PPP4R4, PPP5C, PPP6R3, PPY, PRC1, PRDX1, PRDX2, PREB, PRIM1, PRIM2, PRKAA1, PRKAR1A, PRKCA, PRKCD, PRKD3, PRMT1,
PRMT5, PROC, PROM2, PRPF38B, PRPF40A, PRPF6, PRR11, PRRC1, PRSS12, PRXL2A, PRXL2B, PSIP1, PSMB1, PSMB10, PSMB2, PSMB3, PSMB4, PSMB6, PSMC1, PSMC2, PSMC3, PSMC4, PSMC5, PSMD1, PSMD11,
PSMD12, PSMD13, PSMD2, PSMD3, PSMD6, PSMD7, PSMD8, PSME4, PSMG1, PSPC1, PSRC1, PTBP1, PTBP3, PTGES, PTGES2, PTGES3, PTGFRN, PTMA, PTPN1, PTPRB, PTTG1, PTTG1IP, PUF60, PUM3, PWP1,
PWP2, PXMP4, PYCARD, PYCR3, PYDC1, PYGL, QARS1, QDPR, QTRT1, R3HCC1, RAB10, RAB11A, RAB1A, RAB1B, RAB33B, RAB34, RAB8A, RABEP2, RABGGTA, RABL3, RAC2, RACGAP1, RAD21, RAD23B, RAD51,
RAD51AP1, RAD54L, RAI14, RAN, RANBP1, RANBP3, RAPGEF5, RAPGEFL1, RARRES1, RARS1, RASGRP2, RB1, RBBP4, RBBP8, RBBP8NL, RBM14-RBM4, RBM23, RBM25, RBM3, RBM45, RBMX, RECQL, RECQL4, RELCH, RELL1,
REX1BD, REXO5, RFC2, RFC3, RFC5, RGS12, RHBDL2, RHNO1, RHOA, RHOV, RIDA, RIGI, RIMS3, RIN1, RIN2, RMDN1, RNASE1, RNASEH2A, RNF103-CHMP3, RNF20, RNF26, RNF31, RPAP3, RPN1, RPN2,
RPS6KA1, RPS6KA4, RPS6KB1, RPS6KB2, RRM1, RRM2, RRP1B, RTEL1, RTF1, RTKN, RUMY2, RUVBL2, S100A2, S100A3, S100A7, S100A9, SAAL1, SACK1A, SACK1D, SAMD1, SAMM50, SAPCD2, SARDH, SARNP, SARS2,
SART1, SCAPER, SCARB1, SCCPDH, SCD, SCGB1D1, SCNN1A, SCRN2, SCRN3, SDC1, SDHA, SEC23A, SEC23B, SEC23IP, SELENOW, SEMA3A, SEMA3C, SEMA3F, SEMA4A, SEMA4B, SEMA4C, SEMA4D, SEMA6B, SEPTIN2, SEPTIN8,
SEPTIN9, SERBP1, SERPINA3, SERPINB1, SERPINB13, SERPINB3, SERPINB4, SERPINB9, SETMAR, SF1, SF3A3, SF3B1, SF3B3, SF3B4, SFPQ, SFXN1, SFXN2, SGCB, SGK1, SGPP2, SH2D4A, SH3BGRL3, SH3BP1, SH3BP2, SH3D19,
SHC1, SHCBP1, SHKBP1, SHMT1, SIGMAR1, SIN3A, SIRT2, SIVA1, SKA2, SKA3, SKIC2, SLBP, SLC12A2, SLC15A4, SLC16A3, SLC16A7, SLC19A1, SLC23A1, SLC25A1, SLC25A10, SLC25A11, SLC25A12, SLC25A13, SLC25A15, SLC25A24,
SLC25A3, SLC25A40, SLC25A46, SLC25A5, SLC27A1, SLC28A3, SLC29A1, SLC29A2, SLC2A6, SLC35D1, SLC37A4, SLC39A10, SLC39A9, SLC44A2, SLC4A2, SLCO3A1, SLFN11, SLFN13, SLPI, SLX1A, SMARCD1, SMARCD2, SMC1A, SMC3, SMC4,
SMOX, SMPD4, SMU1, SMYD3, SNAPC3, SND1, SNN, SNRNP25, SNRNP70, SNRPA, SNRPD2, SNUPN, SNX13, SNX17, SNX4, SNX5, SOAT2, SOD1, SOD2, SORBS2, SORD, SOX7, SPAG5, SPARC, SPC24,
SPC25, SPDL1, SPDYE2, SPRYD7, SQLE, SQOR, SREBF1, SRGAP2, SRMS, SRP54, SRP68, SRP72, SRRT, SRSF1, SRSF10, SRSF2, SRSF3, SRSF6, SRSF7, SSB, SSBP3, SSBP4, SSH3, SSR2, SSRP1,
SSX2IP, ST13, ST6GALNAC1, ST6GALNAC2, STARD3NL, STARD4, STARD7, STIL, STIP1, STK25, STMN1, STRADA, STRN3, STT3B, SUCLA2, SUCLG1, SUCLG2, SUGT1, SUMO1, SUMO2, SUN2, SUOX, SUPT16H, SUV39H1, SUZ12,
SVBP, SYNCRIP, SYNE2, SYT12, SYT8, TAC4, TACC3, TAF15, TAF1B, TAF6L, TAGLN2, TALDO1, TANC1, TASP1, TAX1BP3, TBC1D22A, TBC1D4, TBC1D8B, TBCB, TBCD, TBL3, TCAF1, TCAF2, TCEAL8, TCF19,
TCF25, TCFL5, TCIRG1, TCOF1, TCP1, TCTN2, TDP1, TELO2, TENM2, TERT, TEX261, TFB1M, TFDP1, TFRC, TGIF2, TGM2, THEM6, THOC3, THOP1, THRA, THRAP3, THSD1, TICRR, TIFA, TIMELESS,
TIMM13, TIPE1, TIPRL, TK1, TKFC, TKT, TM9SF2, TM9SF3, TMED10, TMED2, TMED7, TMEM109, TMEM120A, TMEM141, TMEM14A, TMEM165, TMEM201, TMEM214, TMEM237, TMEM69, TMEM97, TMPO, TMPRSS4, TMX1, TMX2,
TMX3, TNF, TNFAIP2, TNFSF10, TNIP1, TNIP3, TNS3, TNS4, TOM1L2, TOMM20, TOMM22, TOMM40, TOMM40L, TONSL, TOP2A, TOP2B, TOR3A, TP53, TP73, TPGS2, TPI1, TPM2, TPM3, TPR, TPX2,
TRA2A, TRA2B, TRAF7, TRAP1, TRAPPC1, TRDMT1, TRIM14, TRIM24, TRIM28, TRIM55, TRIM9, TRIP13, TRIP6, TROAP, TRPT1, TRUB1, TSPAN13, TSPAN3, TSPAN6, TSPAN9, TSPYL4, TSR1, TTC22, TTC3, TTF2,
TTK, TTLL12, TUBA1B, TUBA1C, TUBB, TUBB3, TUBB4B, TUBB6, TUBG1, TUBGCP3, TUBGCP5, TWF2, TXN2, TXNDC16, TXNDC5, TXNDC9, TYMS, U2AF1, U2AF2, U2SURP, UACA, UBA1, UBA5, UBAC1, UBAP2L,
UBE2C, UBE2S, UBE2T, UBE2Z, UBE3A, UBE3C, UBL4A, UBQLN1, UBR3, UBR7, UCHL5, UGGT1, UHRF1, UNC5A, UNC93B1, UNG, UQCRC1, UQCRC2, URB1, UROS, USB1, USP11, USP13, USP14, USP22,
USP5, USP7, UTP18, UTP4, UTP6, UXT, VAMP3, VAPA, VARS1, VCP, VDAC1, VDAC3, VEGFB, VEZT, VKORC1, VNN1, VOPP1, VPS35, VPS51, VPS52, VPS72, VRK1, VWA1, VWA8, WARS2,
WASHC5, WBP11, WDR46, WDR54, WNT10A, WNT4, WRAP53, WTAP, WWP2, XDH, XPO1, XRCC2, XRCC5, XRCC6, XRN2, XXYLT1, YBX1, YEATS2, YES1, YIF1B, YTHDC2, YWHAE, YWHAQ, ZBED2, ZC3H12A,
ZC3H4, ZC3H7A, ZDHHC12, ZDHHC16, ZDHHC20, ZMYM3, ZMYND8, ZNF207, ZNF318, ZNF326, ZNF367, ZNF385A, ZNF488, ZNF622, ZNF76, ZNF839, ZW10, ZWINT

Study: GSE207122
